# Gata4 OE mouse GSE66016 sample 2651

Organism: Mus musculus
Source: Enrichr library Gene Perturbations from GEO
Set type: genes differentially expressed after knockdown, knockout, mutation or overexpression of the named gene
Resource: http://www.ncbi.nlm.nih.gov/geo/

Up-regulated or higher (295):
2310022B05Rik, 2310033F14Rik, Aamp, Acot1, Actb, Actc1, Adamts4, Adprh, Adss1, Aif1l, Akirin1, Akr1b8, Aldoa, Anapc13, Angptl4, Ankrd1, Antkmt, Anxa2, Ap1b1, Aqp5, Arl1, Arpc2, Asb2, Atf4, Atp1a1,
Atp2a1, Atp5f1d, Atp5mc2, Atp5pd, BC023829, Bgn, Bloc1s1, Bok, Calm3, Casq2, Cavin4, Ccnd1, Cd164, Cd63, Cd81, Cd82, Cdc42ep3, Cenpb, Cers2, Cetn3, Chrna1, Chrnb1, Chrng, Ckb, Clec2d,
Clic1, Coa3, Col18a1, Cops9, Coro1c, Cox14, Cox7a2l, Crlf1, Csde1, Dag1, Degs1, Des, Ech1, Edf1, Eef1b2, Eef1g, Egln3, Egr1, Eif1, Eif3f, Eif3i, Eif4ebp1, Emp3, Enc1, Eno1,
Eola1, Ets2, Fam162a, Fam91a1, Fbxo6, Fkbp1a, Fmc1, Fmo1, Fth1, Ftl1, Gal, Gamt, Gapdh, Gch1, Gm10029, Gm12816, Gm4832, Gm6548, Gpc1, Gpi1, Grcc10, Grhpr, Gstm2, Gstm5, Guk1,
Gzme, H19, H2ac10, H2ac12, H2ac13, H2ac15, H2ac19, H2ac20, H2ac22, H2ac7, H2bc11, H2bc15, H2bc4, H3f3b, Hacd3, Hes6, Higd2a, Hint1, HIST1H2AP, Hsd17b10, Hsd17b4, Hsp90ab1, Hspb1, Idh1, Ifitm1,
Ifitm2, Ifitm3, Igfbp3, Igfbp5, Inppl1, Klhl21, Laptm5, Lbh, Ldha, Lgals1, Lgals3, Lgmn, Lrp10, Lrrn1, Maged1, Maged2, Mb, Mest, Mien1, Mif, Pfn2, Mrpl23, Mrpl24, Mrpl36, Mrpl52,
Mrps6, mt-Atp6, mt-Co2, mt-Cytb, mt-Nd1, Mt1, Mtch1, Myh8, Myl4, Myod1, Ndfip1, Ndufa13, Ndufa6, Ndufv3, Neat1, Nop10, Nrep, Oat, Oaz1-ps, Odc1, P4hb, Pabpc1, Pacs2, Parm1, Pcbp4,
Pdpn, Pex39, Pfdn5, Pfkl, Pfn1, Pgam2, Pgk1, Pgm2, Phpt1, Plekha2, Plpp3, Pnpla2, Polr2g, Ppib, Ppp1r14b, Prkar1a, Prkg2, Prl2c2, Prl2c3, Prl2c4, Prr13, Psenen, Pygo2, Rassf3, Rgs4,
Rgs5, Rhob, Rpl12, Rpl18, Rpl18a, Rpl22, Rpl24, Rpl26, Rpl27a, Rpl28, Rpl3, Rpl32, Rpl34, Rpl36a, Rpl39, Rpl7a, Rps10, Rps12-ps24, Rps14, Rps16, Rps21, Rps26, Rps3, Rps3a1, S100a10,
S100a4, S100a6, Saraf, Scand1, Scin, Sct, Sdc2, Sec61g, Selenoh, Sem1, Septin2, Serpinb6a, Serpinf1, Spp1, Sif1, Slc2a1, Slc35b1, Slc35b2, Smarcd3, Sod2, Sox9, Sptssa, Srp14, Srpx2, Surf4,
Sytl2, Tagln2, Taldo1, Tbcel, Tcap, Tceal5, Timp1, Tm2d2, Tmed10, Tmem147, Tmem176b, Tmem256, Tnni1, Tnni2, Tnnt3, Tpi1, Tpm2, Tram1, Trim54, Trim8, Tspo, Tuba1a, Tubb6, Txnip, Ubb-ps,
Ube2e2, Ubg, Uba52, Ubl3, Ugcg, Uqcc2, Use1, Vcl, Vcp, Vdac1, Vim, Vps28, Wfdc2, Xbp1, Ywhag, Ywhaq, Ywhaz, Zcrb1, Zfas1, Zwint

Down-regulated or lower (305):
Snrpd3, Etfrf1, Fblim1, Mrpl46, Cited2, Ilf2, Npm1, Tubb4b, Midn, Atxn2, Gpnmb, Psmb7, B2m, Hoxc6, Cyc1, Pgp, Pitx2, Hyal2, Elovl5, Prelid3b, Ss18l2, Txnl4a, Anxa3, Prps1, Ppp4c,
Niban2, Psmb2, Hypk, Rps4x, Grn, Ndufa2, Ndufs7, Rps6, Brd3, Nptn, Cox6a2, Hibadh, Parl, Trub2, Atp5f1b, Tnnc2, Map2k3, Mdm2, Slc6a6, Smn1, Mylpf, Cct6a, Cops2, Ndufb8, Rps19,
Ndufb6, Srsf5, Pdlim3, Plrg1, Tmsb10, Eif2s3x, Mfsd1, Rnf44, Rab31, Utp4, Tnnc1, Rps2, Cbfb, Ccng1, Tra2a, Tceal8, Cox19, Cavin2, Gabarap, BC003965, Hspa9, Pard6g, Farsb, Chac1, Cox6b1,
Ndufa12, Trim72, Fen1, Pabpn1, Hdgfl2, Cox5a, Tmem41a, Rpl38, Klhl41, Acly, H2az1, Lypla2, Rpl41, Hat1, Bet1l, Etf1, Aurka, Rabggtb, Pigx, Serinc1, Cstb, H1f2, Strap, Cox4i1, Cpe,
H3f3a, Coxfa4, Mcm5, Tmem126a, Hmgn3, Srsf1, Park7, Rplp2, Ppid, Zyx, Cnih4, Fubp3, Atp5mc3, Gja1, Cdc20, Trir, Gars1, Rps9, Ggnbp2, Btf3, Morf4l2, Slirp, Psma4, Cct4, Zfand2a,
Rps27a, Sypl1, Pkia, Ccar1, Cenpt, Cotl1, Atp5mf, Rplp1, Psmd13, Litaf, Rps12, Rpl27, Psmb4, Rps11, Rpl9, D030056L22Rik, Hnrnpab, U2surp, Zranb2, Ctps1, Mat2a, Cst3, Arpc5, Rn18s, Ppia,
Rab2a, Timm8a1, Josd1, Hmgn2, Atp6ap2, Hnrnpc, Eef1a1, Alad, Rps29, Stbd1, Psmb3, Utp11, mt-Nd4, Rasa1, Eif3l, Mrpl40, Lsm8, Gpx1, Ppic, F2r, Sec13, Lsm3, Fnbp1l, Clic4, Gtf2h1,
Rsad2, Brms1, Ccdc86, Sf3b2, Ndufa10, Grina, Uqcr10, Clta, Get3, Klhdc2, Psmc2, Chchd1, Jtb, Tuba1b, Brix1, Psme4, Rpl37, Ostm1, Prdx4, Tmem234, Psap, Nup43, Rps27l, Pcbp1, Sumo1,
Ldb1, Sap30, Adnp, Siva1, Nmt1, Mfge8, Atp5mg, Cdv3, Tmem184b, Ccn2, Ubl5, Thyn1, Rpl36al, Snrpd2, S100a11, Ccl5, Srsf2, Gpx8, Rars1, Wsb1, Uqcrh, Ephx1, Acta1, Eif3d, Npm3-ps1,
Vdac3, Mrpl30, Puf60, Rpa1, Eif2a, C1qbp, Arl6ip1, Igf2, Tceal9, Med6, Lamp1, Adipor1, Psmc3, Rpl35, Jpt1, Fastkd5, Sqstm1, Supt4b, Atp1b3, Alyref, Mrpl12, Ppp2cb, Cops6, Uqcr11, Psmd1,
Tubb5, Psma2, Eif4a3, Hspb8, Atp5mj, Snrpd1, Mrpl22, Timm17a, Erp29, Phf5a, Ppa1, Mapre1, Herpud1, Pno1, Tnfaip1, Polr2l, Hmgn1, Psmb1, Atp5f1c, Uqcrc2, Polr2j, Cd9, Bola2, Pfdn2, Luc7l3,
Tnfrsf12a, Atp5if1, Bag1, Atp6v1e1, Rpl10a, Nudt5, Rps24, Rps7, Emp1, Npm3, Mtres1, Atp6ap1, Ranbp1, Tax1bp1, Slc39a6, Nme4, Ppp1r18, Ndufa9, Adissp, Slc25a5, Agrn, Selenos, Pdha1, Cox6c, Iscu,
Hoxc9, Fars2, Cox10, Anxa1, Larp4b

Study: GSE66016
